Perturbed factor: HMGB2 (DataSet_03_476)
Species: Homo sapiens
Database: KnockTF
Method: differential expression after knockdown or knockout of a transcription factor or cofactor; direction is not given

Most changed genes, in the source's order (500):
HMGB2 ABCB5 CNNM1 MSI1 CH25H PLD4 MGC16275 TNFRSF9 ITGB7 FOXF2 RPL23AP64 KCTD19 ALDH3A1 CDKL2 WDR17 DUSP9 SLC7A5P1 MYPN ZIC5 BTBD16 ASPA SEC14L4 TMEFF2 CDH23 TCL6
CITED1 FGF18 TSPAN33 GUSBP4 C2 PLXDC2 KIR3DX1 CACNA1B PIK3AP1 TOM1L1 TEX101 BEX1 EXPH5 ACTR3C RAET1E PDE4C MYL2 TMEM100 PPP1R3G AGAP4 DCST2 AKR7A2P1 VSTM2L IFI44L VTRNA1-2
PCDHGA8 IYD ISM1 MYH14 B3GAT2 IQUB CACNB2 TTC36 TMPRSS2 HR MAK AKNAD1 TLR10 ST8SIA1 CST1 BHLHA15 PRSS1 EPYC PTPN22 FNDC1 CHRM4 MIR339 TCHH SCN11A CACNA1D
TGFA PLA2G4E DTX1 B4GALNT1 TMC5 RFESD RPS15AP10 POU5F1B STAC SSTR5 AFAP1-AS1 AJAP1 MIR93 ZNF442 MIF CD4 NPFFR2 RASGRF1 WFDC1 PRPH2 TRPC4 BLK NAT8 CORIN DOK2
KCNJ6 DNAH3 FAM151A CXCL5 CDC20B PI16 RNF150 COL24A1 GATM FAM201A LPAL2 FAM24B ZNF492 EPSTI1 PRR16 SLC13A5 SOX6 PSCA ITGA7 GAD1 TNC ZNF804A CACNB4 IFITM1 RAP1GAP
MX1 ST6GALNAC1 MEGF10 SYT12 SLC4A5 GNAO1 TMEM169 ENTPD3 SACK1H TLR7 NTSR1 ENKUR GUCY1A2 PLIN1 LCP1 SLC38A4 ZIC2 FGF1 KIF5C ZNF763 NUDT10 NKX2-5 SCN10A MT1A ZBED6
COL1A1 EPHA6 GDF5 FBXO40 LINGO1 PLIN5 PCDHGC4 TNFRSF11B ZDHHC22 SHBG SCARNA13 IFI6 SALL4 RIBC1 SCIN CPA4 PARP8 CCDC148 C19orf18 ARSI AKR1B10 MIR199A2 BMP8B H19 P2RY1
CA8 ALOX5AP ELN ABHD1 LGI2 LYPD5 ZNF280A RIMKLA LMTK3 BHLHE41 LRRC61 SPOCK3 RPA4 COL21A1 PRKG1 ADRA1B CD69 CD79B PCDH11Y SLC24A4 PKNOX2 IRX5 CLDN6 PCDHB11 BGLAP
CXCL12 SUGT1P1 GUCA1B ALDH8A1 NAPSA OAS2 HCRTR1 HCP5 STOX2 ESRRG UNC80 SPDYE5 ZNF726 TREH TMEM74 ARL13A NPW DNLZ GALNT4 BEND6 MASP2 DNASE1L2 CLEC9A CHKB FEM1A
TULP2 NMU GRPR EVI2A FLG CD3G NXPH4 L1TD1 GCNT7 IFIT1 TLR5 MIR3176 MAMDC2 OAS1 SKOR1 MFAP5 NDP CCDC154 EAF2 CRISPLD2 ADAM8 KCNJ16 TMED6 HIPK4 ZNF474
CES3 TAC4 HOXC10 EMILIN3 SOCS1 OTUD6A MOG C17orf107 PCDHGC5 MOBP MYH11 PTPRH SYT9 KLHL11 IFI27 SLC3A1 LRRTM2 KCNE4 LRIT3 MIR3682 CLEC2D KATNAL2 EBLN2 PTPN3 FCN3
SLC25A41 CCR4 CDRT15 CXCL11 CIDEA PCSK9 SNORD60 AK5 TAS2R5 MYCBPAP TMEM130 UBQLNL SNORD62B DBIL5P TSSK4 CCDC144A CD96 WBP2NL MPPED2 CARD14 RAET1K CACNA2D2 CLIC2 CD74 FNDC8
IL12RB2 SLC16A10 OTOF UNC13A FAM186B PKIB HAPLN1 BANK1 BMPER AGAP5 DEXI ZFP2 SPTA1 LRRC7 LPAR1 ITIH5 FTCD FAP CHRNE DRC2 HEPH JPH1 PTPRR SAMD3 HSPA12A
MACC1 SNORD94 INMT PCDHGA6 MAP3K9 GPRC5D CLEC4A RSPH4A HOXD13 ADAD2 SLC16A14 SYT3 LAT OLFM1 C11orf91 SNAI2 CLNK FOXD4 ZNF844 PKP3 CX3CL1 GAL NDUFA13 RNF180 IPCEF1
CTSW CLDND2 LMTK1 IGSF3 ANKRD35 KCNN2 DSC3 GABRR2 KLK10 DPYSL5 NPHS1 MESP1 KCNK7 ASB14 CDRT4 FLJ12825 FBP1 MAPT LCTL PTGFR SERPIND1 TSPAN8 LRP1B MYO1H MIR590
PCDHA10 DLGAP3 ALDOB MEGF11 TRPM3 CDH15 GRIP1 EEF1A1P9 ABTB2 ITGA8 TMEFF1 FRK GSG1 PLXNC1 ROPN1L TMC1 PCYT1B ACRV1 CIMAP1B SPNS3 GHRLOS LHX4 DIRAS3 CSF3 SNAP91
TLCD2 PCDHGA5 ENPP2 PCDHGB2 MDH1B ARHGAP44 TRIM36 RAPH1 UBE2Q2P1 CD37 FST PRND TG LRP2 LGALS2 NCALD KCNT1 PYY RSAD2 CLDN10 CHAD ZMYND15 ITGB1BP2 CYSLTR2 PGCKA1
TNNI1 ANKRD23 GRIK2 SERPINF2 REP15 KCNE3 GPX2 SLIT3 KCNQ5 WDR86 RNF133 ZNF682 MIR222 MIR27B AKR1B15 MIR3179-2 RGS4 TTC3P1 NALCN ANKRD44 KCNJ5 DACT1 SPMIP8 PDZD4 UBE2QL1
SORL1 ZNF23 MYEOV SLC10A5 MYH7B DERL3 ST8SIA6 RUMY4 FGF5 RBFOX3 POLE2 XKRX YBX2 PPP2R2C ANGPTL1 FHDC1 AKAP6 EFCAB10 QRFP PIWIL2 RFPL1S DYTN GCKR ATP8A1 POMC
NR1I3 PROM1 RAB41 GRID2IP ZNF853 NME5 LRRIQ1 CEP170P1 SEMA3A FCER1G MIR770 SLC24A5 KCNJ14 MYO15A ZNF410 MCF2L ZNF660 ARHGAP30 AKR1C1 SPINK9 GRAPL SIX1 INPP5J EFR3B RAD54B
